Organism: Homo sapiens
Source: Harmonizome dataset Tahoe Therapeutics Tahoe 100M Perturbation Atlas
Set type: drug perturbation
Association: gene-drug perturbation associations by differential expression of gene following drug perturbation
Measurement: gene expression by RNA-seq

Increased expression (100):
- PTGS2 (prostaglandin-endoperoxide synthase 2)
- NAMPT (nicotinamide phosphoribosyltransferase)
- EXT1 (exostosin glycosyltransferase 1)
- AHR (aryl hydrocarbon receptor)
- HIF1A (hypoxia inducible factor 1 subunit alpha)
- OSMR (oncostatin M receptor)
- ITGA2 (integrin subunit alpha 2)
- FNDC3B (fibronectin type III domain containing 3B)
- ITGA1 (integrin subunit alpha 1)
- GBE1 (1,4-alpha-glucan branching enzyme 1)
- CD109 (CD109 molecule)
- FN1 (fibronectin 1)
- TMEM156 (transmembrane protein 156)
- MCTP2 (multiple C2 and transmembrane domain containing 2)
- CAB39 (calcium binding protein 39)
- HIPK2 (homeodomain interacting protein kinase 2)
- NRIP1 (nuclear receptor interacting protein 1)
- DST (dystonin)
- DCBLD2 (discoidin, CUB and LCCL domain containing 2)
- GPCPD1 (glycerophosphocholine phosphodiesterase 1)
- B4GALT5 (beta-1,4-galactosyltransferase 5)
- RUNX2 (RUNX family transcription factor 2)
- NRP1 (neuropilin 1)
- PTPN12 (protein tyrosine phosphatase non-receptor type 12)
- ABCA1 (ATP binding cassette subfamily A member 1)
- SMOX (spermine oxidase)
- ASPH (aspartate beta-hydroxylase)
- OGA (O-GlcNAcase)
- HMGA2 (high mobility group AT-hook 2)
- PLOD2 (procollagen-lysine,2-oxoglutarate 5-dioxygenase 2)
- CDH11 (cadherin 11)
- EFNA5 (ephrin A5)
- UBR5 (ubiquitin protein ligase E3 component n-recognin 5)
- DOCK5 (dedicator of cytokinesis 5)
- ETV6 (ETS variant transcription factor 6)
- SMYD3 (SET and MYND domain containing 3)
- MAP4K4 (mitogen-activated protein kinase kinase kinase kinase 4)
- CDC73 (cell division cycle 73)
- TPR (translocated promoter region, nuclear basket protein)
- PPFIBP1 (PPFIB scaffold protein 1)
- MYH9 (myosin heavy chain 9)
- PTK2 (protein tyrosine kinase 2)
- SIPA1L1 (signal induced proliferation associated 1 like 1)
- APP (amyloid beta precursor protein)
- ADD3 (adducin 3)
- ATP2B4 (ATPase plasma membrane Ca2+ transporting 4)
- LIFR (LIF receptor subunit alpha)
- ZC3H11A (zinc finger CCCH-type containing 11A)
- CLTC (clathrin heavy chain)
- ETNK1 (ethanolamine kinase 1)
- TFPI (tissue factor pathway inhibitor)
- PTPN14 (protein tyrosine phosphatase non-receptor type 14)
- FOXP1 (forkhead box P1)
- AOPEP (aminopeptidase O (putative))
- SMAD3 (SMAD family member 3)
- KMT2C (lysine methyltransferase 2C)
- SEC23A (SEC23 homolog A, COPII component)
- ASAP1 (ArfGAP with SH3 domain, ankyrin repeat and PH domain 1)
- NPAS2 (neuronal PAS domain protein 2)
- ANKRD28 (ankyrin repeat domain 28)
- CD44 (CD44 molecule (IN blood group))
- AFDN (afadin, adherens junction formation factor)
- PARP4 (poly(ADP-ribose) polymerase family member 4)
- IL6ST (interleukin 6 cytokine family signal transducer)
- HS2ST1 (heparan sulfate 2-O-sulfotransferase 1)
- SYNJ2 (synaptojanin 2)
- TRIO (trio Rho guanine nucleotide exchange factor)
- AHNAK (AHNAK nucleoprotein)
- PELO (pelota mRNA surveillance and ribosome rescue factor)
- WDR26 (WD repeat domain 26)
- MAP3K9 (mitogen-activated protein kinase kinase kinase 9)
- COPA (coat protein complex I subunit alpha)
- FBXW11 (F-box and WD repeat domain containing 11)
- PRRC2C (proline rich coiled-coil 2C)
- EPS8 (EGFR pathway substrate 8, signaling adaptor)
- RICTOR (RPTOR independent companion of MTOR complex 2)
- RB1CC1 (RB1 inducible coiled-coil 1)
- RERE (arginine-glutamic acid dipeptide repeats)
- LAMC1 (laminin subunit gamma 1)
- TXNIP (thioredoxin interacting protein)
- SPATS2L (spermatogenesis associated serine rich 2 like)
- SPTBN1 (spectrin beta, non-erythrocytic 1)
- FAM20C (FAM20C golgi associated secretory pathway kinase)
- PTBP3 (polypyrimidine tract binding protein 3)
- SPRED1 (sprouty related EVH1 domain containing 1)
- SPRED2 (sprouty related EVH1 domain containing 2)
- FRY (FRY microtubule binding protein)
- FNBP1 (formin binding protein 1)
- MAP3K5 (mitogen-activated protein kinase kinase kinase 5)
- NPM1 (nucleophosmin 1)
- AKAP9 (A-kinase anchoring protein 9)
- HOMER2 (homer scaffold protein 2)
- UBR4 (ubiquitin protein ligase E3 component n-recognin 4)
- LUC7L2 (LUC7 like 2, pre-mRNA splicing factor)
- TXNRD1 (thioredoxin reductase 1)
- WWTR1 (WW domain containing transcription regulator 1)
- SPAG9 (sperm associated antigen 9)
- RAB31 (RAB31, member RAS oncogene family)
- CRIM1 (cysteine rich transmembrane BMP regulator 1)
- BIRC6 (baculoviral IAP repeat containing 6)

Decreased expression (100):
- PTMA (prothymosin alpha)
- FTL (ferritin light chain)
- TMSB10 (thymosin beta 10)
- GAPDH (glyceraldehyde-3-phosphate dehydrogenase)
- MT2A (metallothionein 2A)
- TPT1 (tumor protein, translationally-controlled 1)
- HSP90B1 (heat shock protein 90 beta family member 1)
- IFI27 (interferon alpha inducible protein 27)
- B2M (beta-2-microglobulin)
- RPS6 (ribosomal protein S6)
- RPL35A (ribosomal protein L35a)
- HLA-B (major histocompatibility complex, class I, B)
- RPL37A (ribosomal protein L37a)
- RPL31 (ribosomal protein L31)
- VIM (vimentin)
- RPLP1 (ribosomal protein lateral stalk subunit P1)
- HSPA5 (heat shock protein family A (Hsp70) member 5)
- HSP90AA1 (heat shock protein 90 alpha family class A member 1)
- RPS27 (ribosomal protein S27)
- RPS12 (ribosomal protein S12)
- RPL37 (ribosomal protein L37)
- RPS8 (ribosomal protein S8)
- P4HB (prolyl 4-hydroxylase subunit beta)
- RPS19 (ribosomal protein S19)
- RPL23 (ribosomal protein L23)
- RPS29 (ribosomal protein S29)
- NRG1 (neuregulin 1)
- RPS16 (ribosomal protein S16)
- NDRG1 (N-myc downstream regulated 1)
- RPS3 (ribosomal protein S3)
- EIF1 (eukaryotic translation initiation factor 1)
- RACK1 (receptor for activated C kinase 1)
- RPS27A (ribosomal protein S27a)
- SQSTM1 (sequestosome 1)
- S100A6 (S100 calcium binding protein A6)
- RPS25 (ribosomal protein S25)
- INTS6 (integrator complex subunit 6)
- RPL9 (ribosomal protein L9)
- STC2 (stanniocalcin 2)
- RPLP2 (ribosomal protein lateral stalk subunit P2)
- RPL12 (ribosomal protein L12)
- ACTG1 (actin gamma 1)
- ENO2 (enolase 2)
- RPL36 (ribosomal protein L36)
- S100A9 (S100 calcium binding protein A9)
- RPL11 (ribosomal protein L11)
- RPL34 (ribosomal protein L34)
- RPL19 (ribosomal protein L19)
- IFI6 (interferon alpha inducible protein 6)
- RPS20 (ribosomal protein S20)
- IER3 (immediate early response 3)
- RPL38 (ribosomal protein L38)
- HILPDA (hypoxia inducible lipid droplet associated)
- TMSB4X (thymosin beta 4 X-linked)
- RPS24 (ribosomal protein S24)
- RPL28 (ribosomal protein L28)
- HMGA1 (high mobility group AT-hook 1)
- S100A10 (S100 calcium binding protein A10)
- RPS21 (ribosomal protein S21)
- RPL13A (ribosomal protein L13a)
- GNAS (GNAS complex locus)
- HLA-A (major histocompatibility complex, class I, A)
- LRRC23 (leucine rich repeat containing 23)
- RPS5 (ribosomal protein S5)
- LOC102724023 (glutamine amidotransferase class 1 domain containing 3B)
- RPS11 (ribosomal protein S11)
- HNRNPH1 (heterogeneous nuclear ribonucleoprotein H1)
- ENO1 (enolase 1)
- PABPC1 (poly(A) binding protein cytoplasmic 1)
- RPS13 (ribosomal protein S13)
- RPS23 (ribosomal protein S23)
- UQCRB (ubiquinol-cytochrome c reductase binding protein)
- CALR (calreticulin)
- EGR1 (early growth response 1)
- EIF5B (eukaryotic translation initiation factor 5B)
- RPL26 (ribosomal protein L26)
- RPL5 (ribosomal protein L5)
- RAB7A (RAB7A, member RAS oncogene family)
- ZSWIM6 (zinc finger SWIM-type containing 6)
- LMNA (lamin A/C)
- KCNMA1 (potassium calcium-activated channel subfamily M alpha 1)
- RPS17 (ribosomal protein S17)
- RPL8 (ribosomal protein L8)
- RPS14 (ribosomal protein S14)
- MRPS6 (mitochondrial ribosomal protein S6)
- PKM (pyruvate kinase M1/2)
- ZFP36L1 (ZFP36 like 1 zinc finger CCCH-type)
- IFITM3 (interferon induced transmembrane protein 3)
- CTSD (cathepsin D)
- SERF2 (small EDRK-rich factor 2)
- RPL18 (ribosomal protein L18)
- TPI1 (triosephosphate isomerase 1)
- RPL27A (ribosomal protein L27a)
- RABGEF1 (RAB guanine nucleotide exchange factor 1)
- CYP1B1 (cytochrome P450 family 1 subfamily B member 1)
- RPS10 (ribosomal protein S10)
- ABL2 (ABL proto-oncogene 2, non-receptor tyrosine kinase)
- RPL32 (ribosomal protein L32)
- NAP1L1 (nucleosome assembly protein 1 like 1)
- SCD (stearoyl-CoA desaturase)

Set: Idoxuridine_SW 900
Idoxuridine perturbation in SW 900 cell line (Tahoe Therapeutics)
